Organism: Homo sapiens
Source: Enrichr library Table Mining of CRISPR Studies
Set type: hits from tables of published CRISPR screens

Genes (10):
HAND1 TBP RPL13A OTX2 SOX17 PAX6 SOX2 GATA4 SOX1 B2M

Set: Reaction polymerase chain primers used, PMC6345057 (Table2)
Study: PMC6345057
